CPC006 SKLU1 6H-BRD-K43620258-80.0
Homo sapiens, Enrichr library LINCS L1000 Chem Pert

Set type: genes differentially expressed after treatment with a drug or compound
Resource: https://clue.io/

Up-regulated or higher (96):
LY75, DENR, GDI2, PRKAG2, PLEKHH3, CCL25, COPZ2, CACNG4, IL22RA1, TCF12, RFX1, CA4, SLC29A1, REEP4, L1CAM, PPP2R5C, ALOX5AP, ATP2C1, PHKB, BEX4, GLP2R, WNT7A, SPICE1, DNAI2, KDM4A,
PKLR, PLSCR2, ARHGEF3, FBXL12, CCR9, PPP2R5B, TNPO2, RPL18, HEMK1, TBC1D1, NPTN, NPEPL1, QTGAL, PLXNA1, LAP3, PTMA, SQLE, CARMIL1, HUS1, RFPL2, MNAT1, MLEC, FAM149B1, CGA, XK,
C5, SLC38A7, DICER1, ATP11A, NALF1, CH25H, SIGLEC8, GEMIN4, EZH1, SRCAP, FRMPD1, NOL7, DGAT1, VEGFA, ZSWIM8, LEPR, PLXDC1, KIF5C, ARHGAP28, CLDN18, ZNF586, SLC22A1, DTNA, WSB1, EDA2R,
ADCYAP1, HAVCR1, NQO2, HDGFL3, HSP90B1, RPA1, APOE, PCDH7, COL1A1, NR0B2, TRIM13, CD244, HNF4G, PRX, FAH, CACNG5, UBQLN2, HDAC6, SLC27A3, NAP1L1, ACTG1

Down-regulated or lower (83):
- ACTL7A (actin like 7A)
- ACTR5 (actin related protein 5)
- ADAMTS2 (ADAM metallopeptidase with thrombospondin type 1 motif 2)
- ADCY2 (adenylate cyclase 2)
- ADRB1 (adrenoceptor beta 1)
- ALDH3B1 (aldehyde dehydrogenase 3 family member B1)
- ALDOB (aldolase, fructose-bisphosphate B)
- ANXA11 (annexin A11)
- ARL3 (ARF like GTPase 3)
- ASF1B (anti-silencing function 1B histone chaperone)
- ASMT (acetylserotonin O-methyltransferase)
- ATG3 (autophagy related 3)
- ATP6V1D (ATPase H+ transporting V1 subunit D)
- ATRN (attractin)
- ATXN7L1 (ataxin 7 like 1)
- AZI2 (5-azacytidine induced 2)
- BABAM2 (BRISC and BRCA1 A complex member 2)
- BCAT1 (branched chain amino acid transaminase 1)
- CACNB1 (calcium voltage-gated channel auxiliary subunit beta 1)
- CALCRL (calcitonin receptor like receptor)
- CALM1 (calmodulin 1)
- CD164 (CD164 molecule)
- CD1E (CD1e molecule)
- CDC14B (cell division cycle 14B)
- CDC27 (cell division cycle 27)
- CDK2 (cyclin dependent kinase 2)
- CHEK2 (checkpoint kinase 2)
- CLCNKB (chloride voltage-gated channel Kb)
- CNOT4 (CCR4-NOT transcription complex subunit 4)
- COG7 (component of oligomeric golgi complex 7)
- COL1A1 (collagen type I alpha 1 chain)
- COPB2 (coat protein complex I subunit beta 2)
- COX10 (cytochrome c oxidase assembly factor heme A:farnesyltransferase COX10)
- CPNE1 (copine 1)
- CYTL1 (cytokine like 1)
- DAG1 (dystroglycan 1)
- DAXX (death domain associated protein)
- DERA (deoxyribose-phosphate aldolase)
- DFFB (DNA fragmentation factor subunit beta)
- DHRS2 (dehydrogenase/reductase 2)
- DNPH1 (2'-deoxynucleoside 5'-phosphate N-hydrolase 1)
- DOT1L (DOT1 like histone lysine methyltransferase)
- DPYD (dihydropyrimidine dehydrogenase)
- DRAM1 (DNA damage regulated autophagy modulator 1)
- DUSP4 (dual specificity phosphatase 4)
- EED (embryonic ectoderm development)
- EFHD1 (EF-hand domain family member D1)
- EGFR (epidermal growth factor receptor)
- ENPP1 (ectonucleotide pyrophosphatase/phosphodiesterase 1)
- EPAS1 (endothelial PAS domain protein 1)
- EPHB1 (EPH receptor B1)
- FAM13A (family with sequence similarity 13 member A)
- FAM193A (family with sequence similarity 193 member A)
- FAS (Fas cell surface death receptor)
- FPGS (folylpolyglutamate synthase)
- GABRR2 (gamma-aminobutyric acid type A receptor subunit rho2)
- GALR3 (galanin receptor 3)
- GOLGA7 (golgin A7)
- GRB14 (growth factor receptor bound protein 14)
- GUK1 (guanylate kinase 1)
- GZMK (granzyme K)
- HRH3 (histamine receptor H3)
- INPP1 (inositol polyphosphate-1-phosphatase)
- ITCH (itchy E3 ubiquitin protein ligase)
- NGRN (neugrin, neurite outgrowth associated)
- OXCT1 (3-oxoacid CoA-transferase 1)
- PIK3C2B (phosphatidylinositol-4-phosphate 3-kinase catalytic subunit type 2 beta)
- PIK3R4 (phosphoinositide-3-kinase regulatory subunit 4)
- PLA2G15 (phospholipase A2 group XV)
- PPP1R17 (protein phosphatase 1 regulatory subunit 17)
- PPP2R3C (protein phosphatase 2 regulatory subunit B''gamma)
- PYGL (glycogen phosphorylase L)
- RMC1 (regulator of MON1-CCZ1)
- RUVBL1 (RuvB like AAA ATPase 1)
- SNHG20 (small nucleolar RNA host gene 20)
- STAT5B (signal transducer and activator of transcription 5B)
- TGFBR2 (transforming growth factor beta receptor 2)
- TLR4 (toll like receptor 4)
- TMEM230 (transmembrane protein 230)
- TXLNA (taxilin alpha)
- ZNF821 (zinc finger protein 821)
- ZNF83 (zinc finger protein 83)
- ZNF862 (zinc finger protein 862)
